# Tbk1 Ripk1-Driven Apoptosis Aging GSE116613 3

Organism: Mus musculus
Source: Enrichr library RNAseq Automatic GEO Signatures Mouse
Set type: genes differentially expressed between conditions of a GEO RNA-seq study

Up-regulated or higher (250):
6430548M08Rik, Abhd12, Acap3, Actr5, Adcy3, AI413582, Akr1b8, Anxa6, Ap1ar, Ap1g2, Aprt, Arid1a, Ash2l, Atp1a1, Aurkaip1, Bag1, Btbd9, Casc3, Ccdc22, Cd4, Cdk16, Cdk5rap1, Cgn, Chmp2a, Clptm1,
Copz2, Cox7a2, Cox8a, Ctnnb1, Dag1, Dcxr, Ddx51, Dhrs7b, Dhrsx, Dlc1, Dtnbp1, Ebpl, Efhd2, Eif2b5, Eif4a-ps4, Elf2, Emc10, Epb41, Esyt1, Etv5, Faf2, Fau, Fcna, Fhad1, Fnta,
Folr2, Gfer, Gga2, Glrx5, Gm10076, Gm10108, Gm10259, Gm10288, Gm12191, Gm12338, Gm12663, Gm15427, Gm15801, GM20721, Gm3724, Gm37988, Gm4149, Gm6505, Gm6863, Gm7536, Gm7666, Gm8783, Gm9761, Gnai2, Gnas,
Gpaa1, Grsf1, Gtf2i, Gvin2, H1f0, H1f2, H2ac18, H2bc13, H4c9, H6pd, Helz, Hgsnat, Hmga1, Hsd17b8, Ica1, Ifi30, Ifi35, Impdh2-ps, Isoc1, Itgb1, Kctd3, Kctd6, Krtcap2, Lama3, Lamp1,
Lars2, Lmna, Lonp1, Lrp10, Mapkap1, Mcrip1, Mgst3, Mien1, Mlf2, Mocs3, Mt1, Naga, Ndufa3, Ndufb2, Nf1, Nfxl1, Npl, Nudt9, Nup153, Pcbd2, Pcbp1, Pfdn5, Pgls, Pgp, Phlda3,
Pi4k2b, Pla2r1, Pld1, Plekhf2, Plpp7, Pomk, Ppp1r35, Ppp3cc, Ppp4c, Prmt3, Rab5if, Rabl6, Retreg2, Ring1, Rnf130, Rnf215, RP23-74O12.8, Rpl10-ps3, Rpl10a, Rpl13, Rpl13a, Rpl17-ps8, Rpl18, Rpl18a, Rpl21,
Rpl22, Rpl23, Rpl23a, Rpl24, Rpl26, Rpl31-ps8, Rpl32, Rpl34, Rpl35a, Rpl35rt, Rpl36, Rpl36al, Rpl36a, Rpl37, Rpl37a, Rpl37rt, Rpl38, Rpl39-ps1, Rpl41, Rplp1, Rps10, Rps11, Rps12l1, Rps13-ps2, Rps14, Rps15,
Rps15a, Rps17, Rps18, Rps19, Rps21, Rps23-ps1, Rps24, Rps25, Rps26, Rps27, Rps27a-ps2, Rps27rt, Rps28, Rps29, Rps3a1, Rps4x, Rps7, Rps7-ps3, Rps8, Rptor, S100a1, Sap30, Scly, Selenoo, Sgce,
Shprh, Slc35f6, Slc61a1, Smarcd1, Snta1, Speg, Ssbp4, St3gal5, St6galnac6, Stard13, Taok3, Tbc1d20, Tbkbp1, Tdrd7, Tln2, Tma7-ps, Tmc8, Tmem147, Tmem160, Tmem202, Tmem248, Tmem94, Tomm7, Tprg1l, Tpt1-ps3,
Trap1, Trem2, Trir, Trpc4ap, Txndc5, Tyrobp, Uba5, Uba52rt, Ube3b, Uba52, Ubr4, Uqcrq, Vat1, Wdfy1, Wee1, Wrnip1, Xylt2, Ybx1, Ypel3, Zfp30, Zfp622, Zfp646, Zfp787, Zhx3

Down-regulated or lower (249):
Aasdhppt, Abcg2, Abi1, Acbd5, Acod1, Adam10, Ahsa2, AI597479, AI987944, Alms1, Ampd3, Anln, Ap3s1, Aph1b, Arf4, Arg1, Arid4b, Arl8b, Atf2, Atp11b, Atp11c, Atp13a3, Brox, Bub1, C3,
C9orf72, Canx, Casp2, Casp8ap2, Cav2, Cbx3, Ccnc, Cd38, Cdc73, Cenpk, Cep152, Cetn3, Cfap97, Chd3, Chm, Chmp2b, Chtop, Clec4e, Cmpk1, Cnn3, Cnot2, Col11a1, Col1a2, Cops2, Creb1,
Csnk1a1, Csta2, Cybb, Cyp4f18, Cysltr1, Ddah1, Diaph2, Dmxl1, Dnajb9, Dpysl3, Dr1, Ect2, Eea1, Entrep3, Ero1b, Esco1, Exoc5, Eya1, Fam114a1, Fam120a, Fam174a, Fam199x, Far1, Filip1l, Fnip1,
Fyco1, Galnt2, Ggps1, Gm10509, Gm12161, Gm12693, Gm14296, Gm14305, Gm21596, Gm21970, Gm28661, Gm4631, Gmfb, Gnpnat1, Golga7, Gpbp1, Gpm6a, Gpm6b, Gtpbp8, Herc4, Hibch, Hmgb1, Hnrnpa1, Hnrnpk, Hp,
Idi1-ps1, Igsf6, Il1b, Il7r, Ints8, Ivns1abp, Katnbl1, Kctd12b, Kdm5d, Kpna1, Krcc1, Lipo3, Lox, Lrif1, Lypla1, Lyz2, Marcks, Mcl1, Mcph1, Mettl4, Mfap3l, Mib1, Mob4, Mon2, Mphosph8,
Mpp7, Msantd4, Mtpn, Naa50, Nab1, Nabp1, Nae1, Ncan, Nck1, Nedd4, Nfkb2, Nnat, Nuf2, Nusap1, Olfm2, Olig1, Orc4, Otud6b, Pafah1b2, Paip1, Pcdh7, Pcmtd1, Pdcd10, Peg3, Pgrmc1,
Phyhipl, Picalm, Pid1, Plaa, Pls3, Plscr4, Pmaip1, Pon2, Ppil4, Ppp1r2, Ptprc, Ptprz1, Rab18, Rab33b, Ranbp9, Rcn2, Resf1, Rnf13, Rnf146, Rnft1, Samtor, Sanbr, Sec62, Septin2, Sh3bgrl,
Slbp, Gda, Slc25a24, Slc25a46, Slc25a51, Slc31a1, Smc4, Smc6, Snx10, Socs3, Sod2, Sptssa, Ssr1, St13, Stk3, Sub1, Syncrip, Tasl, Tbc1d32, Tex30, Tfec, Thbs1, Tlr2, Tmed5, Tmem168,
Tmem254, Tmf1, Tpx2, Trim33, Trim59, Trmt11, Tuba1a, Uba6, Ube2v2, Usp14, Usp15, Vbp1, Vps50, Wdhd1, Wsb1, Yipf6, Ythdf3, Zfp1006, Zfp120, Zfp125, Zfp157, Zfp260, Zfp268, Zfp386, Zfp433,
Zfp518a, Zfp52, Zfp747l1, Zfp758, Zfp790, Zfp85, Zfp931, Zfp932, Zfp934, Zfp935, Zfp942, Zfp943, Zfp958, Zfp959, Zfp960, Zfp968, Zfp976, Zfp983, Zfp984, Zfp991, Zfyve16, Zhx1, Znf41-ps, Zrsr2-ps1

Study: GSE116613
